# EGFR.ERBB2 CPC014 HCC515 6H:BRD-K72420232-001-01-6:10

Organism: Homo sapiens
Source: KEA3, L1000FWD kinase drug targets library
Content: genes that change under drugs that target the kinase (L1000)

Genes (444):
AARS1 ABAT ABCG2 ACAA1 ACD ACSF2 ACTA2 ADAM19 ADAM28 ADAMTS1 ADGRG2 ADGRG6 AFP AGRN AGT AHR AKR1C1 AKR1C2 ALB ALOX5 ANGPTL4 ANK3 AP1M2 APOA1 APOB
AQP3 ARG1 ARL4C ASNS ASS1 ATF3 ATF4 ATP1A2 ATP1B1 ATP2A3 ATP2B1 ATP5F1D ATXN7L3B BCL11A BCL2A1 BHLHE41 BMP7 BPHL BRINP1 BSG BST2 C1QB CA1 CALB1 CAPN2
CARS1 CBLB CBS CCL2 CCN2 CCND1 CCNE2 CCNG2 CD200 CDC25A CEACAM1 CEBPD CERS6 CFLAR CHAC1 CHI3L1 CHIC2 CHN1 CHN2 CHST2 CHSY1 CITED2 CKAP4 CLDN7 CLGN
CLIC5 COBL COL2A1 COL4A2 COL4A3 COL9A3 CPA3 CPE CPQ CRELD2 CSNK1A1 CSRP1 CST6 CTSB CTSH CXCL10 CXCL12 CXCL8 CYP1B1 DAPK1 DCBLD2 DCT DCUN1D4 DDX17 DDX21
DDX3Y DEGS1 DGKZ DHRS9 DIRAS3 DKK1 DLK1 DNAJA1 DNAJB1 DNAJB6 DNM1L DNMT3A DPYSL3 DTL DUSP22 DUSP4 DUSP6 DUSP7 EBP EFNB2 EGLN3 EGR1 EGR3 EIF1AY EIF5A
ELMO1 ELOC EMP2 ENC1 ENO2 ENTPD1 EPB41L2 EPB41L4B EPHA2 EPHX1 ERBB2 ERBB3 ERGIC2 F2RL1 FABP5 FABP7 FASN FASTKD5 FGB FGFR3 FGFR4 FGG FMOD FOSL1 FOXA2
FOXD1 FOXN3 FST G3BP1 G6PD GABRP GALC GAS1 GCHFR GDPD3 GEM GGT1 GJA1 GOLIM4 GPC3 GPX3 GRN GSE1 GSTP1 H2AX HBB HBEGF HDAC6 HES1 HEY1
HGD HLA-A HLA-C HLA-DPA1 HLA-DQA1 HLA-DQB1 HMGCS1 HMOX1 HOXB13 HOXB2 HPGD HSD17B11 HSP90AB1 HSPA1A IDH1 IDI1 IER2 IER3 IFIT1 IGF1 IGFBP1 IGFBP2 IGFBP3 IGFBP5 IGFBP7
IGHD IGL IKZF1 IL17RB INSIG1 IPO5 IQGAP2 ISL1 ITM2A ITPRID2 JMJD6 JUN KANK1 KCNJ16 KDM4B KDM5D KIF14 KRT19 KRT6B KRT7 KTN1 LAMC2 LDLR LGR5 LIF
LIPG LPXN LRIG1 LTB LTBP1 LTF MAF MAFF MAGEA3 MAN1A1 MAOA MAP4K4 MAP7 MAPK6 MARCKS MDFIC MED16 METRN MINDY1 MINK1 MMP11 MMP8 MOCOS MPZL2 MRTFB
MS4A1 MSLN MSMO1 MSRB1 MSX1 MT1E MT1F MT1G MT1H MT1HL1 MT1M MT1X MT2A MTA1 MUC1 MXRA7 MYC MYO5C NAA15 NAT1 NEBL NEFH NEFL NFE2L3 NFIL3
NKX3-1 NLRP2 NOP2 NOTCH3 NPR3 NQO1 NR1D2 NR2F1 NR4A3 NSDHL NUPR1 OAT OBSL1 ODC1 OGT OPN3 PAN2 PAPSS2 PARP12 PBX3 PCK2 PCNA PDE4B PDGFC PDLIM1
PDLIM5 PEG10 PFDN2 PHGDH PHLDA1 PHLDA2 PI3 PIGB PLAC8 PLAT PLAUR PLEKHF2 PLIN2 PLOD1 PLXNB2 PMEPA1 PPIC PPM1H PPP2R1B PPP2R3C PRDX2 PRNP PRPF4 PSAT1 PSIP1
PSMD12 PSPH PTCH1 PTPRK PXDN PXMP2 RAB11FIP1 RAB20 RAB40B RABGAP1L RAPGEF2 RASA1 RBM47 RBP1 RBPJ REG1A RETREG1 RGS2 RGS5 RHOBTB3 RPL31 RPL38 RPS21 RPS4Y1 S100P
SARS1 SCD SCG2 SCGB2A1 SCNN1A SCPEP1 SEL1L3 SEPTIN6 SERPINA1 SERPINA3 SFRP1 SHB SHMT2 SIAH2 SKAP2 SLC16A3 SLC1A1 SLC2A1 SLC35F2 SLC38A2 SLC43A3 SLC6A15 SLC75A1 SLC7A1 SLC7A11
SLC7A7 SLCO2B1 SLCO4A1 SNRPB SNX24 SOX9 SPARC SPINT1 SPINT2 SPRED2 SPRR1B SPRR2B SREBF2 SRGN SRSF7 STC1 STC2 STOM STXBP2 SULT1A1 SULT1A2 SYBU SYNE1 TBC1D9 TCN2
TCTN1 TEK TGIF1 THAP11 TIMP3 TIPARP TLR4 TM9SF3 TMEM100 TMEM47 TMF1 TMT1A TNFAIP8 TNNC1 TNNT1 TNS3 TP53I3 TPM4 TRAC TRIB3 TRIM2 TSC22D3 TSPAN7 TUBB2A TXNDC9
TXNL4B UBB UCHL1 UGDH VAMP8 VAV3 VCP VDAC1 WARS1 WASF2 WFDC2 WWC3 XIST YARS1 YPEL1 YRDC ZNF580 ZNF586 ZSCAN18
